Balsalazide (sodium hydrate)_NCI-H1792
Homo sapiens, Harmonizome dataset Tahoe Therapeutics Tahoe 100M Perturbation Atlas

Balsalazide (sodium hydrate) perturbation in NCI-H1792 cell line (Tahoe Therapeutics)

Set type: drug perturbation
Association: gene-drug perturbation associations by differential expression of gene following drug perturbation
Measurement: gene expression by RNA-seq

Increased expression (100):
- NAV2 (neuron navigator 2)
- ITPR1 (inositol 1,4,5-trisphosphate receptor type 1)
- ITGA2 (integrin subunit alpha 2)
- ABCA1 (ATP binding cassette subfamily A member 1)
- PDE4D (phosphodiesterase 4D)
- HIVEP2 (HIVEP zinc finger 2)
- BHLHE40 (basic helix-loop-helix family member e40)
- FN1 (fibronectin 1)
- PCBP2 (poly(rC) binding protein 2)
- ESYT2 (extended synaptotagmin 2)
- KCNMA1 (potassium calcium-activated channel subfamily M alpha 1)
- SMAD3 (SMAD family member 3)
- MAGI2 (membrane associated guanylate kinase, WW and PDZ domain containing 2)
- SEPTIN9 (septin 9)
- ANTXR2 (ANTXR cell adhesion molecule 2)
- DOCK5 (dedicator of cytokinesis 5)
- MACF1 (microtubule actin crosslinking factor 1)
- DST (dystonin)
- NGLY1 (N-glycanase 1)
- AOPEP (aminopeptidase O (putative))
- ZNF638 (zinc finger protein 638)
- RAI14 (retinoic acid induced 14)
- ANKRD36 (ankyrin repeat domain 36)
- ATF7 (activating transcription factor 7)
- TTC3 (tetratricopeptide repeat domain 3)
- SOD2 (superoxide dismutase 2)
- DPYSL3 (dihydropyrimidinase like 3)
- MEF2A (myocyte enhancer factor 2A)
- VEGFC (vascular endothelial growth factor C)
- AHNAK (AHNAK nucleoprotein)
- ADAMTS14 (ADAM metallopeptidase with thrombospondin type 1 motif 14)
- PARP8 (poly(ADP-ribose) polymerase family member 8)
- LHFPL2 (LHFPL tetraspan subfamily member 2)
- ANO6 (anoctamin 6)
- RUNX2 (RUNX family transcription factor 2)
- MAML2 (mastermind like transcriptional coactivator 2)
- SYT1 (synaptotagmin 1)
- CCDC68 (coiled-coil domain containing 68)
- CEP250 (centrosomal protein 250)
- FBN1 (fibrillin 1)
- PFKP (phosphofructokinase, platelet)
- DIP2C (DIP2 acetate--CoA ligase C (putative))
- IGFBP3 (insulin like growth factor binding protein 3)
- MLPH (melanophilin)
- PSD3 (pleckstrin and Sec7 domain containing 3)
- IRAK2 (interleukin 1 receptor associated kinase 2)
- ZEB2 (zinc finger E-box binding homeobox 2)
- BMAL2 (basic helix-loop-helix ARNT like 2)
- FAM219A (family with sequence similarity 219 member A)
- BACE2 (beta-secretase 2)
- ITGB3 (integrin subunit beta 3)
- ANKH (ANKH inorganic pyrophosphate transport regulator)
- HDAC9 (histone deacetylase 9)
- MAST4 (microtubule associated serine/threonine kinase family member 4)
- OXSR1 (oxidative stress responsive kinase 1)
- SEMA3C (semaphorin 3C)
- COL7A1 (collagen type VII alpha 1 chain)
- MECOM (MDS1 and EVI1 complex locus)
- PRG2 (proteoglycan 2, pro eosinophil major basic protein)
- PLOD2 (procollagen-lysine,2-oxoglutarate 5-dioxygenase 2)
- MAML3 (mastermind like transcriptional coactivator 3)
- PTPRM (protein tyrosine phosphatase receptor type M)
- PYGL (glycogen phosphorylase L)
- GBE1 (1,4-alpha-glucan branching enzyme 1)
- CDH13 (cadherin 13)
- PLEKHA1 (pleckstrin homology domain containing A1)
- CNIH3 (cornichon family AMPA receptor auxiliary protein 3)
- PICALM (phosphatidylinositol binding clathrin assembly protein)
- PIAS2 (protein inhibitor of activated STAT 2)
- EHBP1 (EH domain binding protein 1)
- NEBL (nebulette)
- ADD3 (adducin 3)
- ITPR3 (inositol 1,4,5-trisphosphate receptor type 3)
- CACNA2D3 (calcium voltage-gated channel auxiliary subunit alpha2delta 3)
- CAMK1D (calcium/calmodulin dependent protein kinase ID)
- ARHGAP21 (Rho GTPase activating protein 21)
- LOX (lysyl oxidase)
- ITGAV (integrin subunit alpha V)
- ZEB1 (zinc finger E-box binding homeobox 1)
- GYS1 (glycogen synthase 1)
- UBA6 (ubiquitin like modifier activating enzyme 6)
- COPA (coat protein complex I subunit alpha)
- CD109 (CD109 molecule)
- SEMA4B (semaphorin 4B)
- SVIL (supervillin)
- GPCPD1 (glycerophosphocholine phosphodiesterase 1)
- TRIO (trio Rho guanine nucleotide exchange factor)
- NHS (NHS actin remodeling regulator)
- UBR5 (ubiquitin protein ligase E3 component n-recognin 5)
- EEF2 (eukaryotic translation elongation factor 2)
- EGFR (epidermal growth factor receptor)
- LRMDA (leucine rich melanocyte differentiation associated)
- SNTB1 (syntrophin beta 1)
- ARHGEF10 (Rho guanine nucleotide exchange factor 10)
- TMTC1 (transmembrane O-mannosyltransferase targeting cadherins 1)
- SLC41A2 (solute carrier family 41 member 2)
- PFKFB3 (6-phosphofructo-2-kinase/fructose-2,6-biphosphatase 3)
- C1D (C1D nuclear receptor corepressor)
- LAMA4 (laminin subunit alpha 4)
- PRELID2 (PRELI domain containing 2)

Decreased expression (100):
GAPDH TMSB10 VIM CXCL8 AKAP12 NAMPT FTL PTMA CD44 SERPINE1 TPT1 RPLP1 MT2A NDRG1 PTGS2 RPL35A EIF1 RPS6 RPS19 NAP1L1 RABGEF1 RBM39 S100A6 FNDC3B TFPI
IER3 TFPI2 B2M EGR1 HSPA5 RPS12 TIMP1 PTPN12 HMGA1 RPL37A RPS24 RPL34 CD55 COXFA4L3 NCOA7 MARCKS RPS21 SLC38A1 RPL36 ZFP36L1 TNNC1 RAB1A RPLP2 RBMS3 RPLP0
RPL23 LRRFIP1 ANXA2 GOLGA4 RPS8 S100A10 HSP90AA1 LOC102724023 TMSB4X GPRC5A IFI6 DDIT3 BTG1 WSB1 ABL2 GNAS HSP90B1 STAT1 EXT1 RPL32 RPL12 NFKBIZ ARID4B PNRC1 RPL11
MAP3K2 RPS23 RPL37 STC1 ARIH1 HSP90AB1 PLAUR RPS25 HSPD1 RPL31 LMAN1 KLF6 RPS5 PRRC2C TOP1 RPS29 TAS2R14 RPL9 RPL17-C18orf32 RAP1B ITGB1 PITPNC1 BASP1 RPS3 SOX4
